Cinacalcet_SNU-423
Homo sapiens, Harmonizome dataset Tahoe Therapeutics Tahoe 100M Perturbation Atlas

Cinacalcet perturbation in SNU-423 cell line (Tahoe Therapeutics)

Set type: drug perturbation
Association: gene-drug perturbation associations by differential expression of gene following drug perturbation
Measurement: gene expression by RNA-seq

Increased expression (100):
- SOD2 (superoxide dismutase 2)
- DCBLD2 (discoidin, CUB and LCCL domain containing 2)
- TRIO (trio Rho guanine nucleotide exchange factor)
- GBE1 (1,4-alpha-glucan branching enzyme 1)
- AKAP12 (A-kinase anchoring protein 12)
- CD44 (CD44 molecule (IN blood group))
- NAV2 (neuron navigator 2)
- ATXN1 (ataxin 1)
- NAMPT (nicotinamide phosphoribosyltransferase)
- AGAP1 (ArfGAP with GTPase domain, ankyrin repeat and PH domain 1)
- HDAC9 (histone deacetylase 9)
- FNDC3B (fibronectin type III domain containing 3B)
- VCL (vinculin)
- COL6A3 (collagen type VI alpha 3 chain)
- TNS3 (tensin 3)
- FNIP1 (folliculin interacting protein 1)
- IQCJ-SCHIP1 (IQCJ-SCHIP1 readthrough)
- DST (dystonin)
- SMAD3 (SMAD family member 3)
- PDE10A (phosphodiesterase 10A)
- ZBTB38 (zinc finger and BTB domain containing 38)
- MAGI2 (membrane associated guanylate kinase, WW and PDZ domain containing 2)
- HIVEP2 (HIVEP zinc finger 2)
- JMJD1C (jumonji domain containing 1C)
- KCNMA1 (potassium calcium-activated channel subfamily M alpha 1)
- RB1CC1 (RB1 inducible coiled-coil 1)
- KYNU (kynureninase)
- LRRFIP1 (LRR binding FLII interacting protein 1)
- SDK1 (sidekick cell adhesion molecule 1)
- ARFGEF3 (ARFGEF family member 3)
- IGFN1 (immunoglobulin like and fibronectin type III domain containing 1)
- TANC2 (tetratricopeptide repeat, ankyrin repeat and coiled-coil containing 2)
- NAV1 (neuron navigator 1)
- ZSWIM6 (zinc finger SWIM-type containing 6)
- HMGA2 (high mobility group AT-hook 2)
- PLOD2 (procollagen-lysine,2-oxoglutarate 5-dioxygenase 2)
- GPC6 (glypican 6)
- VMP1 (vacuole membrane protein 1)
- SMYD3 (SET and MYND domain containing 3)
- ITGA2 (integrin subunit alpha 2)
- ETS1 (ETS proto-oncogene 1, transcription factor)
- MYOF (myoferlin)
- EXT1 (exostosin glycosyltransferase 1)
- SPTBN1 (spectrin beta, non-erythrocytic 1)
- VCAN (versican)
- CDK19 (cyclin dependent kinase 19)
- SYNJ2 (synaptojanin 2)
- MSN (moesin)
- CDCP1 (CUB domain containing protein 1)
- PRELID2 (PRELI domain containing 2)
- OSMR (oncostatin M receptor)
- AHNAK (AHNAK nucleoprotein)
- COL8A1 (collagen type VIII alpha 1 chain)
- HERC4 (HECT and RLD domain containing E3 ubiquitin protein ligase 4)
- ZBTB20 (zinc finger and BTB domain containing 20)
- TENT5A (terminal nucleotidyltransferase 5A)
- PPARD (peroxisome proliferator activated receptor delta)
- PITPNC1 (phosphatidylinositol transfer protein cytoplasmic 1)
- GOLGB1 (golgin B1)
- WWTR1 (WW domain containing transcription regulator 1)
- IMMP2L (inner mitochondrial membrane peptidase subunit 2)
- DSCAM (DS cell adhesion molecule)
- MLPH (melanophilin)
- ASAP1 (ArfGAP with SH3 domain, ankyrin repeat and PH domain 1)
- GLIS3 (GLIS family zinc finger 3)
- AFF3 (ALF transcription elongation factor 3)
- DYNC1H1 (dynein cytoplasmic 1 heavy chain 1)
- STAT3 (signal transducer and activator of transcription 3)
- PHLDB2 (pleckstrin homology like domain family B member 2)
- MYH9 (myosin heavy chain 9)
- IQGAP1 (IQ motif containing GTPase activating protein 1)
- PCBP3 (poly(rC) binding protein 3)
- NR3C1 (nuclear receptor subfamily 3 group C member 1)
- PHF3 (PHD finger protein 3)
- SVIL (supervillin)
- BPTF (bromodomain PHD finger transcription factor)
- ASPH (aspartate beta-hydroxylase)
- MACF1 (microtubule actin crosslinking factor 1)
- ZMYND8 (zinc finger MYND-type containing 8)
- EPAS1 (endothelial PAS domain protein 1)
- RBMS3 (RNA binding motif single stranded interacting protein 3)
- MYO9A (myosin IXA)
- USP9X (ubiquitin specific peptidase 9 X-linked)
- HIF1A (hypoxia inducible factor 1 subunit alpha)
- SEPTIN9 (septin 9)
- PTPN14 (protein tyrosine phosphatase non-receptor type 14)
- SIPA1L1 (signal induced proliferation associated 1 like 1)
- IGF2BP3 (insulin like growth factor 2 mRNA binding protein 3)
- MKI67 (marker of proliferation Ki-67)
- SLC35F3 (solute carrier family 35 member F3)
- UTRN (utrophin)
- LPP (LIM domain containing preferred translocation partner in lipoma)
- ABCA1 (ATP binding cassette subfamily A member 1)
- DOCK5 (dedicator of cytokinesis 5)
- RAD51B (RAD51 paralog B)
- KLF12 (KLF transcription factor 12)
- SLC39A11 (solute carrier family 39 member 11)
- FHIT (fragile histidine triad diadenosine triphosphatase)
- ARHGEF3 (Rho guanine nucleotide exchange factor 3)
- AFDN (afadin, adherens junction formation factor)

Decreased expression (100):
- SPARC (secreted protein acidic and cysteine rich)
- FTL (ferritin light chain)
- VIM (vimentin)
- RPS6 (ribosomal protein S6)
- TMSB10 (thymosin beta 10)
- RPS12 (ribosomal protein S12)
- HLA-B (major histocompatibility complex, class I, B)
- PTMA (prothymosin alpha)
- RPS3 (ribosomal protein S3)
- HSP90B1 (heat shock protein 90 beta family member 1)
- B2M (beta-2-microglobulin)
- FTH1 (ferritin heavy chain 1)
- RPS8 (ribosomal protein S8)
- ADM (adrenomedullin)
- EEF2 (eukaryotic translation elongation factor 2)
- MT2A (metallothionein 2A)
- RPL23 (ribosomal protein L23)
- RPL37A (ribosomal protein L37a)
- HSP90AB1 (heat shock protein 90 alpha family class B member 1)
- CALR (calreticulin)
- RPL35A (ribosomal protein L35a)
- RPLP1 (ribosomal protein lateral stalk subunit P1)
- RPL12 (ribosomal protein L12)
- RPS4X (ribosomal protein S4 X-linked)
- RPL11 (ribosomal protein L11)
- MARCKS (myristoylated alanine rich protein kinase C substrate)
- HLA-A (major histocompatibility complex, class I, A)
- TPT1 (tumor protein, translationally-controlled 1)
- RPL13A (ribosomal protein L13a)
- RACK1 (receptor for activated C kinase 1)
- NAP1L1 (nucleosome assembly protein 1 like 1)
- RPL26 (ribosomal protein L26)
- PCBP2 (poly(rC) binding protein 2)
- YBX1 (Y-box binding protein 1)
- RPL36 (ribosomal protein L36)
- SERPINE1 (serpin family E member 1)
- RPS19 (ribosomal protein S19)
- UGCG (UDP-glucose ceramide glucosyltransferase)
- GNAS (GNAS complex locus)
- GAPDH (glyceraldehyde-3-phosphate dehydrogenase)
- TSC22D2 (TSC22 domain family member 2)
- WSB1 (WD repeat and SOCS box containing 1)
- ERO1A (endoplasmic reticulum oxidoreductase 1 alpha)
- ANXA2 (annexin A2)
- RPS2 (ribosomal protein S2)
- RPS13 (ribosomal protein S13)
- IER3 (immediate early response 3)
- RBPJ (recombination signal binding protein for immunoglobulin kappa J region)
- IFITM3 (interferon induced transmembrane protein 3)
- RPL19 (ribosomal protein L19)
- EIF4A1 (eukaryotic translation initiation factor 4A1)
- PGK1 (phosphoglycerate kinase 1)
- RPL9 (ribosomal protein L9)
- RPLP2 (ribosomal protein lateral stalk subunit P2)
- RPL5 (ribosomal protein L5)
- EEF1G (eukaryotic translation elongation factor 1 gamma)
- RPS27A (ribosomal protein S27a)
- HSPD1 (heat shock protein family D (Hsp60) member 1)
- RPL37 (ribosomal protein L37)
- LOC112694756 (uncharaterized LOC112694756)
- PABPC1 (poly(A) binding protein cytoplasmic 1)
- HSPA5 (heat shock protein family A (Hsp70) member 5)
- RPS17 (ribosomal protein S17)
- LDHA (lactate dehydrogenase A)
- DDIT4 (DNA damage inducible transcript 4)
- SLC25A5 (solute carrier family 25 member 5)
- PNISR (PNN interacting serine and arginine rich protein)
- RPL35 (ribosomal protein L35)
- RPL31 (ribosomal protein L31)
- RPL34 (ribosomal protein L34)
- RPS23 (ribosomal protein S23)
- WDR45B (WD repeat domain 45B)
- RPL8 (ribosomal protein L8)
- LUC7L3 (LUC7 like 3 pre-mRNA splicing factor)
- FAM162A (family with sequence similarity 162 member A)
- EIF1 (eukaryotic translation initiation factor 1)
- RPL32 (ribosomal protein L32)
- RPS14 (ribosomal protein S14)
- RPL17-C18orf32 (RPL17-C18orf32 readthrough)
- ZFP36L1 (ZFP36 like 1 zinc finger CCCH-type)
- RPS21 (ribosomal protein S21)
- SEPTIN7 (septin 7)
- WTAP (WT1 associated protein)
- PKM (pyruvate kinase M1/2)
- NACA (nascent polypeptide associated complex subunit alpha)
- HNRNPA1 (heterogeneous nuclear ribonucleoprotein A1)
- RPLP0 (ribosomal protein lateral stalk subunit P0)
- BHLHE40 (basic helix-loop-helix family member e40)
- KMT2E (lysine methyltransferase 2E (inactive))
- RSRC2 (arginine and serine rich coiled-coil 2)
- S100A9 (S100 calcium binding protein A9)
- PPP1R15A (protein phosphatase 1 regulatory subunit 15A)
- RNF145 (ring finger protein 145)
- UQCRB (ubiquinol-cytochrome c reductase binding protein)
- PRRC2C (proline rich coiled-coil 2C)
- HMGA1 (high mobility group AT-hook 1)
- RPL18 (ribosomal protein L18)
- RPL7 (ribosomal protein L7)
- NUCKS1 (nuclear casein kinase and cyclin dependent kinase substrate 1)
- RPL30 (ribosomal protein L30)
